Gene list: Ibuprofen-54 mg/kg in Corn Oil-Rat-Liver-1d
Species: Rattus norvegicus
Database: Enrichr library DrugMatrix
Set type: genes differentially expressed in rat or human cells and tissues after a compound
Resource: https://ntp.niehs.nih.gov/drugmatrix/

Up-regulated or higher (301):
Rps6 Trap1 Gchfr RGD1565157 Abcb11 Ppdpf Fads2 Ap2m1 Ndufb7 Leng9 Smad5 Tmem223 Arf5 Prodh2 Slc27a2 Ctdsp1 Lrp1 Rrp7a Rrbp1 Pde2a Mbd3 Lrp11 Ldhal1 Vps33b Ptpn7
C1qa Cyp2c11 Ndufs2 Bmp1 Ndufa5 Mrps5 Mrps16 P2rx2 Ninj1 Higd2a Pgrmc1 Insig2 Nr0b2 Sult2a1 Gdi2 RGD1565889 Akap4 Syt11 Ptpa Xylb Chka Osbpl9 Abi1 Dohh Furin
Hrg Timm13 Gsta2 Rack1 Chrna1 Idi1 Ca3 Rpl6 Adora1 Nme2 Ndufb10 Pah Tnfrsf11b Tmed9 Slc10a1 Pcmtd2 Hspe1 Pkn3 Asgr2 Cyp17a1 Upb1 Shmt2 A2m Folr1 Clu
Cd3d Serpina10 Tsku Rdh11 Pfkfb1 Pabir1 Atp5f1a Sdc2 Dio1 Pgap6 Jtb Icam1 Glyatl2 Scp2 Hadh Abtb2 Lamtor4 Chchd3 Mrpl41 Cyp1a2 G0s2 Slpi Ephx1 Acadl Lamp2
Avpr1a Acaa2 Pck1 Ibsp Nipsnap1 Ndufb5 Amfr Acads Immt Smim14 C1qb Rps10 Htra1 Timm8a1 Plg Mapk14 Psmd4 Dars1 Lage3 Tuba1b Mpnd Apoa1 Trnt1 Khk Tbc1d23
Cela1 Dcxr Cd14 Perp Shfl Clpx Baat Adra1b Acadvl Rbm25l1 Hacl1 Fmo1 Rpsa F10 Usf2 Sult1a1 Tram1 Gc Iars1 Ncl-ps1 Ang Tnfsf12 Rpl39 Cyp2c6 Hp
C5h1orf210 Ghdc Fth1 Mobp Mpc1 Rpl10 Vps51 Park7 Nsdhl Cyb5a Hao2 Smpd1 Bsg Bcap31 Ppm1a Spcs3 Cope Hpn Snapin Rnasek Pip5k1c Acox2 As3mt Slc14a2 Amacr
C9h2orf69 Mif Ftcd Rai14 Pklr Uox Hand1 B3gnt7 Stard10 Fabp1 Sod1 Stmp1 Pon1 Katnbl1 Retsat Cops9 Pon2 Vkorc1 Kcna2 Fetub Fem1b Mpst Rnd2 Ccng1 Myd88
Pnrc2 Hsd3b7 Egln1 Spop Psma4 Nipsnap3a Anapc2 C4bpa Tusc3 Sh2b1 Bckdhb Capn9 Lyve1 Sephs2 Rps19 Mrpl53 Guk1 Fads1 Scaf11 Msmo1 C3 Vtn Ywhah Slc22a7 Rpl18
Dnajc3 Slc22a18 Tmem205 Srsf11 Sult1b1 Cpn1 Foxn3 Btf3 Nudt4 Rnls Cyp51 Gclm Hmg20b Slc7a12 Decr1 Agpat2 Asic3 Spon2 Hsd17b10 Srek1ip1 Acsl3 Prdx4 Mgst1 Ndufa3 Itih4
Ncln Nnt Tln2 Tyrobp Nrep Slk Itih3 Wsb2 Mst1 LOC685548 Col18a1 SULT1C1 Grem1 Rps20 Rpl23 Tpt1 Pkdcc Rdh7 Ube2g2 Stap2 Tspan12 Wdr12 Gls2 Kmt2b Cyp4f6
Cbs Lsr Havcr1 Ccl22 Pigr Nptxr Aox1 Ppm1f Gck Manf Gsta3 Mgat1 Otc Hcfc1r1 Fabp7 C1qc Gmppa Xirp1 P4hb Mat1a Serpina3c Plau Mbl1 Ugdh Tmem248
Slc19a2

Down-regulated or lower (299):
Acp3, Cideb, Hacd2, Mrps33, Uqcrh, Wbp2, G6pc1, Pdia3, Apoe, Akr1d1, Usp3, Tmem50a, Apoa5, Psma5, Abcc2, Dnase1l3, Cib1, Maob, Banf1, Cth, Prph, UGT1A6, Alb, Tnf, Rhoa,
Ppp4r3a, Babam2, Tars1, Tst, Atp6v1c1, Gbe1, Zfp36l1, Atp5f1c, Ece1, Bnip3l, Sert1, Gstm1, Pts, Rbp1, Sypl1, Rarres2, Eif5, Stat3, Tcp1, Psmc4, Anapc11, Mrpl17, Acly, Ddc, Rps3a,
Prkd3, Sdcbp, Creg1, Zfp36, Hmgb1, Cyp2e1, Gstt3, Zfp638, Srd5a1, Sft2d2, Bach1, Srsf5, Nop9, Tfrc, Hmga2, Mrps35, Msrb1, LOC120102456, Slc6a13, Cxcl12, Tmem176a, Swi5, Lamtor1, Hadhb, Naxd,
Myh9, Adora3, Rpp14, Med1, Ndufb8, Slc25a10, Nit1, C9, Enpp2, Cox14, Rps8, Tacr1, Tmem134, Timm23, Hmgn1, Lhpp, Eif2s1, Chmp5, Cacybp, Nfe2l2, Pmvk, Mgat4b, Tat, Lypla2, Secisbp2l,
Sub1, Hsd17b6, Cisd1, Nsun2, Adh1c, Ubl3, Sumo3, Fbxo9, Pxmp4, Napa, C5l1, Enpep, Cisd3, Ebp, Serpina3n, Snx3, F5, Akr1c14, Apoa2, Septin2, Txnip, Fkbp11, Ppa1, Acat1, Psma6,
Atp5mc1, Slc25a30, Pgam1, Nqo1, Mrps23, Aldh6a1, Socs2, Mrpl32, Akap17a, Cyp3a18, Dpys, Slc38a3, Atp5mc3, Kmo, Psmc2, Rnf10, Fbxo7, Psmb3, RGD1561181, Eif4a1, Acox1, Tm9sf1, Ccl6, RT1-DMb, Acaa1b,
Sar1b, Akr7a3, Retreg1, Psme1, Dgat2, Nt5e, Klf9, Cul3, Slco2b1, Ptpn11, Pccb, Gsr, Tmbim6, Mmp2, Ppp1r3c, Acadm, Psmb4, Stac3, Map2k5, Bkgd, Irf2bpl, Txn1, Cyp2a2, Nlgn2, Kif2c,
Tmem256, Gamt, Rraga, Reep6, RT1-Da, Timm10, Insyn1, Abcf2, Ctsc, Spp2, Cfi, Etfb, Tmem14c, Urah, Vdac2, Pxmp2, Apcs, Serp1, Cyp3a23-3a1, Glul, Npm1, Rcl1, Popdc2, Sdhb, C18h18orf32,
Cavin3, HSD3B, Psmd11, Gnmt, Snrnp27, Fah, Dhtkd1, Qki, Selenop, Selenof, Fgb, Cdc50a, Ces1c, Lamp1, Pld2, Tmem97, Ltap1, Inhbe, Erlin1, Ybx3, Ddx6, Hspa5, Snw1, Rdh16, Dst,
Zfhx4, Plpp3, Calm2, Rpl12, Cd302, Cd74, Capn15, Fgfr2, Aldh3a2, Cdipt, Prpsap2, Cyp2c22, Acy1, Ybx1, Cd8b, Mtor, Vegfa, Hsd17b2, Cmbl, Adi1, Ccdc47, Nap1l4, Coa5, Rpl32, Phb2,
Tbce, Glod5, Ammecr1l, Rpl35a, LOC100910973, Id2, Marchf6, Samm50, Arl6ip5, RGD1564906, RGD1309362, Ldha, Ces1e, Ewsr1, Apoc1, Degs1, Ttc13, Nit2, Cdo1, Hprt1, Faap24, Mgat3, Ahcy, Cxxc5, Cldn3,
Pecr, Gjb1, Cdh1, Dpagt1, Churc1, Pemt, Rps17, Comt, Rps11, Sds, Syvn1, Atp5mc2, Rps15, Tspan31, C10h5orf15, Nlrp6, Use1, Eef1b2, Mtarc2, Orm1, Acsl1, C8b, Cdc42, Azgp1
